CPC015 MCF7 6H-gw 4064-10.0
Homo sapiens, Enrichr library LINCS L1000 Chem Pert

Set type: genes differentially expressed after treatment with a drug or compound
Resource: https://clue.io/

Up-regulated or higher (27):
BBS10, ALOX5AP, ZXDB, JAK3, ENPP1, ATN1, MAP2K2, NPY, ZWINT, ZSCAN5A, CUL4B, ABCE1, CLEC16A, IGHM, ZSCAN2, ZNF91, AMIGO2, CDC14B, PWP1, CFAP68, TMEM230, ZXDC, ZWILCH, WASHC3, ZSWIM1,
GFAP, BEX4

Down-regulated or lower (14):
ABCC5, AQP7, CDC42EP4, CHP2, COL4A3, CYP2A7, DTNA, HNF4A, HTR2C, HTR3A, IDH3B, NUDT7, SPEN, TNFRSF25
